CRCGN011_HEPG2_24H:C15
Homo sapiens, Harmonizome dataset Carcinogenome Chemical Perturbation Carcinogenicity Signatures

maleic hydrazide 9.95 um perturbation at 24 h in HEPG2 (Carcinogenome)

Set type: small molecule perturbation
Association: gene-small molecule perturbation associations by differential expression of gene following small molecule perturbation
Measurement: gene expression by L1000 assay

Increased expression (30):
LCN2, BIRC2, PPARG, NR3C1, CSK, ABCC5, NUDT9, CDPF1, TLR4, STIMATE, AGL, VAV3, NMU, GPER1, FZD7, NFATC4, EPHA3, WDR7, GSTZ1, MYOZ1, TMUB2, ZFPM2, HEBP1, ACTC1, VGLL4,
BDKRB2, ZNF589, CYCS, CEBPZ, TCF21

Decreased expression (25):
ST6GALNAC2, PPP2R3C, CNDP2, DNAJA3, DNM1L, ZW10, PECR, IARS2, KDM3A, CDC25B, OXA1L, DERA, GNAS, GNA11, ADI1, JPT2, CSNK1E, ITGB1BP1, APOC3, EIF5, FOXRED2, EPHX1, FIS1, ATP6V0C, FMO3
